# CHRNA6

Organism: Homo sapiens
Source: Harmonizome dataset LINCS L1000 CMAP CRISPR Knockout Consensus Signatures
Set type: gene perturbation
Association: gene-gene associations by differential expression of gene A following perturbation of gene B
Measurement: gene expression by L1000 assay

Increased expression (248):
LTF JCHAIN CITED2 CXCL13 DNAJA3 CKS2 CXCL9 FBXO11 S100A12 POU2AF1 PRKAR2B LEF1 ATP6V1D SERPINE2 MS4A3 CEACAM8 CPA3 MAGEA3 PTGS2 HSPA1A SLPI RCHY1 GZMK CXCL11 FBLN1
ASNS CEACAM6 TPSAB1 CCL19 LXN CRISP3 H2BC5 SLC25A46 TYMS FTH1 S100P CD52 IDO1 ARG1 MGAM GCH1 CRISPLD2 CPB1 CLEC7A GZMA GPX3 MNDA IL18 DEFA4 SOCS1
PTP4A1 AIM2 PLK2 PHACTR2 LY96 PLXNC1 TNFRSF17 CYTIP ITGAE WTAP SPTSSA TMEM126B ABCC4 PCNA DCT CXCL10 MET MAD2L1 SOD2 HPSE CHKB SERPINB9 RNF6 CDH1 RACGAP1
GADD45A HSPH1 CD69 CLC SCNN1A BTG3 PLBD1 RARRES2 APOBEC3G GTF2A2 TAX1BP3 BTG2 ID1 TPD52L1 PTK2 MMP8 UXT CD27 CLEC2B IL6ST PRG2 NAMPT TFPI2 FOXO1 CDA
CST7 DCK GLS CTSH SMPDL3A SKAP2 GULP1 CD46 CCN3 UBE2D1 ANXA3 RIT1 CD38 FGL2 ARNT2 ODC1 HDAC2 PLIN2 CAPZA2 EVI2A SAMSN1 CD3D P3H2 MBOAT7 OSTM1
NUP50 FBXL5 GNA11 TES MS4A1 FCN1 MMP9 SNAI2 SUCO PSMA6 MAF NELL2 OSBPL10 H2BC9 DBF4 TFRC H1-2 CARMIL1 PFKM BANK1 PAX5 CA12 OPN3 H2AC8 ADNP
LUM NPC2 CD19 PIM2 UGT2B17 TUBA4A MEST DEPTOR FOLR1 OGFRL1 ALDH1A1 RBM47 DCLK1 BEX4 DUSP1 NPTN PDZK1IP1 ZNF544 YME1L1 TNFSF13B PGLYRP1 ARID4A PDCD10 PANK2 SLC19A2
FYB1 SRP54 RFK TENT5C ADAMDEC1 CASK HMGN3 KRT19 STAM GTF2B QPCT DNAJA1 WT1 CLGN EAPP TFEC APOBEC3A PLAAT4 MYH10 BCL11B VPREB3 ZWINT STK38 H2AC6 RRM2
CNIH4 SCFD1 NMU HDDC2 ITK MFAP4 SFTPD G0S2 MLLT3 TMEM230 FKBP11 DDIT3 CLIC2 MGAT2 CAMP RGS13 NPTX2 MZB1 EAF2 PDE10A NUAK1 P2RX5 UBP1 CD48 DNAJA2
MTO1 WASF1 LCK BPI OTULINL GNG10 ALOX5 PRKACB MMD LAMB1 SPINT2 MAGEA4 TMEM165 STMN1 EIF2AK3 SSX1 SMCHD1 ALG6 ADM CLDN1 P2RY13 KLRB1 HERPUD1

Decreased expression (250):
PBX3, ACTA2, LGALS1, COL3A1, A2M, APOD, TFF1, SRC, AQP1, FBP1, MYBPC1, ACTG2, XPO7, TIMM22, NTRK2, TPBG, ALCAM, SLC12A2, RPS6KA2, ISG15, SPRED2, TRPS1, PCDH9, TPM2, NEBL,
NES, SEMA5A, SPARC, LRRN3, TMEM176A, PTPRE, BCL3, ABHD2, RHOC, CRYBG1, EFHD1, DCXR, PTN, COPS7A, MT1E, HMG20B, GPM6A, NR2F2, EDN3, SPINK2, MPDZ, MX1, FGF1, TGFBR3, MTUS1,
WDTC1, AKR7A2, GABRP, SLC2A10, CXCL14, YWHAE, FCGBP, SYNM, SCRG1, TMEM176B, COQ8A, DOK5, HOMER1, SLC4A4, IMPDH2, ZIC1, WASHC4, FOXC1, WWTR1, NFAT5, TSPAN3, OAS2, CALHM2, GATM, IDH2,
SORBS3, TFPI, MT1HL1, GPER1, CTSZ, ANO1, OPHN1, NME4, ETNPPL, ZW10, MMP7, TNFRSF10B, MAB21L2, CPNE1, NCAN, PABPC4, EPRS1, PIK3C2B, LGALS9, NFIB, CHD1L, MT1F, ZNF395, UQCRC1, PCOLCE,
SPRY2, FXYD6, APOC2, IFIT1, MGLL, IFI27, CYP4A11, MT1X, AHCY, PDE4B, MKNK1, APH1A, NDRG2, COL9A3, SLC5A6, HNMT, HIP1, ELK3, VPS28, PTDSS1, PDZK1, DDX11, SLIT1, FAM107A, SHB,
GOLGA8H, IFI6, RNASET2, CX3CR1, ATP1A2, NCOA3, ACAT2, LRP4, ATP5F1D, PRPF6, HYOU1, ZYX, SOX9, SASH1, TP53, ALDOB, CYP2C9, NUDT9, LGALS3, MX2, SCD5, MAOB, PEBP1, TUBB2A, TUFM,
GPSM2, IRF9, CSRP2, PIPOX, COLGALT2, SPATS2L, FLOT2, ENG, PUF60, AREG, CFH, MGP, PAMR1, VSNL1, FRY, AQP3, NRIP3, VWF, TUBA1A, SPRY4, MT1H, HS3ST2, IFI44L, DIO2, KARS1,
GLUD1, S100A10, MMP1, KRT23, SPINK1, DAXX, WFDC1, INSR, EIF4EBP1, OXTR, MYH11, COL9A2, REX1BD, AFM, RAMP1, SEMA4C, TRIP10, ELF5, MAPRE2, CD93, BMERB1, ATP5MC2, WFS1, SATB2, ARHGEF40,
NPIPA1, GSN, SDC2, CFDP1, FSD1, SMARCD2, SPRR3, BAALC, TAOK3, PDLIM3, ITGB4, SYBU, F12, EEF1D, ZBTB20, CASP2, UMOD, USP18, MT1G, IER3, ADAMTS5, CAPG, TNC, ARHGAP32, LCP1,
TFF3, PRKCA, TRIM29, PCCB, OLIG2, RGS5, LAMC2, RBMS1, RAPGEF5, IL17RB, E2F2, HOXC6, ERGIC3, SIGLEC15, CYP1A1, EPHB3, SRPX2, OTUB1, CD1A, RNF128, SLC6A1, CYP2C18, EIF3G, TMEM204, RBM8A

Link: https://ncbi.nlm.nih.gov/gene/8973
